Organism: Homo sapiens
Source: Enrichr library Drug Perturbations from GEO
Set type: genes differentially expressed after treatment with a drug or compound
Resource: http://www.ncbi.nlm.nih.gov/geo/

Up-regulated or higher (174):
ACADVL, ACTB, ACTN1, ADAMTS15, ADAR, ALDOA, ANKRD36B, ANXA1, ANXA6, ARPC2, ATP5F1A, ATP6V0E2, BASP1, BEX3, BRD2, BSCL2, CALM1, CAMK2N1, CAPNS1, CCL2, CCND2, CD81, CDIPT, CEBPD, CKB,
CLSTN1, CLU, COL6A2, CRMP1, CXCL14, CXXC5, CYB5R3, DCAF6, DDX1, DDX5, EIF3CL, EIF3E, EIF4H, EZR, FABP5, FAM107A, FAM177A1, FAU, FBLN5, FBXO32, FGFR3, FLNA, FOLR1, FTH1, FTL,
FXYD6, GABRB2, GALNT17, GALNT2, GARS1, GDF1, GFAP, GNAI2, GNAS, H3P6, HEXB, HLA-B, HNRNPA3, HSP90AA1, HSP90B1, HSPB1, IFI6, IGF2BP2, ISG15, ITGA3, ITGA7, ITM2C, JUND, KIF1A, LAMB2,
LENG8, LGALS3, LHX2, LPCAT1, MAGED1, MAP1B, MFHAS1, MIR100HG, MLC1, MRC2, MRFAP1, MT-ATP6, MT-CO1, MT-CO2, MT-ND2, MT-ND3, MT-ND4, MYH9, NACC2, NDUFA1, NDUFA3, NDUFC1, NDUFS5, NFIX, NOP53,
NPM1, NR2E1, NR2F1, P4HB, PABPC1, PABPC3, PALLD, PAPSS1, PEBP1, PFKFB3, PKD1P1, PLTP, PLXNB2, POLR2G, PRAG1, PSAP, PSMC5, PTPRO, RARS1, RNF13, ROBO1, RPL19, RPL23A, RPL24, RPL27,
RPL3, RPL30, RPL34, RPL41, RPL5, RPL6, RPL7L1, RPL8, RPS15A, RPS18, RPS23, RPS28, RPS3, RPS4X, RPS6, RRAGD, RTL6, RTL8C, RTN1, RTN4, S100A10, SCRN1, SELENON, SFRP4, SHISA5,
SLC1A3, SLC25A6, SLIRP, SNN, SOX9, SRP14, SUMF2, TGFB1I1, TIMP2, TMEM158, TMSB4X, TTC3, TUBB3, TUBB6, UBC, UBQLN2, UBXN4, UQCRQ, USP11, VIM, VPS28, XIST, YBX1, ZFP36

Down-regulated or lower (426):
ABCA1, ABCD3, ABHD3, ACADM, ACLY, ACO1, ACTR3, ACVR1, ADAM10, ADAM9, AFG3L2, AGPAT5, AKAP12, ANAPC13, ANP32E, ANXA2, ANXA5, AP3S1, APP, ARF4, ARL6IP5, ARRDC4, ASAH1, ASH2L, ATAD1,
ATP1B1, ATP5F1E, ATP5PB, ATP6AP2, ATP6V0B, ATP6V1A, ATP6V1F, ATRAID, ATXN10, B2M, BANF1, BCL6, BEX1, BTG3, BZW1, C6orf62, CACNG6, CBX3, CCN1, CD164, CD24, CD44, CD59, CD63, CD99,
CDC50A, CDH2, CDK2AP1, CDKN1B, CETN2, CFI, CHCHD2, CHKB, CHN1, CHSY1, CHTF8, CIAO2A, CKS2, CLTC, CNEP1R1, CNIH1, CNN3, COL4A1, COL4A5, COPB1, COX4I1, COX7A2, COXFA4, CPE, CRIM1,
CRISPLD1, CRY1, CUTA, CXCR4, CYFIP1, DAD1, DDOST, DDX39A, DDX46, DEK, DHX15, DPM1, DYNC1I2, DYNLL1, EBPL, EEF1G, EEF2, EGR1, EI24, EIF3I, EIF4A1, EIF4A2, EMC4, ENC1, EXTL2,
FAM3C, FAXDC2, FHL2, FMR1, FNBP1L, FSTL1, FTH1P5, FZD2, FZD3, FZD5, GABARAP, GANAB, GET1, GGH, GJA1, GLB1, GMNN, GNG10, GOLGA8H, GPNMB, GPR158, GPSM1, GTF2IP1, HACD3, HDGFL1,
HEATR5A, HERC2P9, HIF1A, HLA-A, HLA-DRA, HLA-DRB1, HLA-DRB3, HLA-DRB5, HLA-G, HMGN1, HMGN2, HNRNPA1, HNRNPH1, HNRNPK, HP1BP3, HSPA13, HSPA1A, HSPA8, IAH1, ID2, ID4, IFIT1, IFITM1, IFITM2, IFITM3,
IGFBP7, IRF2BPL, ISCU, ITGB5, ITGB8, ITM2B, JTB, JUN, KDELR1, KDM2B, KDM3B, KPNA2, KRT33A, KTN1, LAMC1, LAMP2, LAPTM4A, LAPTM4B, LBR, LDHA, LGALS1, LHFPL6, LIMA1, LINC00520, LIPG,
LMAN1, LOC100133089, LOC100505937, LOC100506748, LOC100510649, LOC158960, LOC284219, LOC728825, LRIG1, LRRC25, LRRC8A, LRRC8D, LTBP2, MAN1C1, MAN2A1, MARCHF6, MARCKSL1, MBOAT7, MEG8, MEIS2, MEST, MGST3, MIR1244-3, MIR9-2HG, MLLT11,
MORF4L1, MORF4L2, MPDZ, MPV17L, MT-CO3, MT-ND6, MT1G, MT1H, MT1HL1, MT1X, MT2A, MTCH1, MTHFD1, MXRA5, MYL12A, MYO5C, MYOF, NARS1, NBPF11, NBPF14, NBPF15, NBPF9, NCAN, NCOA4, NDFIP1,
NIPSNAP2, NME7, NORAD, NOTCH2, NPC2, NPTN, NRCAM, NRM, OPHN1, OR7E104P, OS9, OSTC, OTX2, PAM, PARK7, PARP1, PCDH8, PCDHGA9, PCLAF, PCMT1, PDCD10, PDIA6, PDP1, PEG10, PFN2,
PGRMC1, PHB2, PI15, PIGS, PJA1, PLAU, PLCD1, PLPP3, PLS3, PODXL, PON2, PPA1, PPIA, PPP1CB, PPP1CC, PPT1, PRDX1, PRDX4, PRDX6, PROS1, PRXL2A, PSMA1, PSME1, PTGES3, PTPRZ1,
PTTG1IP, QKI, R3HDM2, R3HDM4, RAB10, RAB13, RAB1A, RAB1B, RAB5IF, RACGAP1, RAD21, RAP1B, RCN1, RCN2, RGPD4, RNASEK, RNF128, RNF145, RPL10A, RPL11, RPL13A, RPL17, RPL18AP3, RPL22L1, RPL26,
RPL27A, RPL31, RPL32, RPL35, RPL36, RPL37A, RPL38, RPL9, RPLP0, RPN2, RPS11, RPS13, RPS14, RPS16, RPS19, RPS2, RPS27, RPS29, RPS3A, RPS4Y1, RPS5, RUSC1, S100A16, SALL2, SAT1,
SCRG1, SDCBP, SEC24B, SELENOS, SELENOW, SEPTIN2, SF3B1, SFN, SHOC2, SKP1, SLC12A7, SLC25A5, SLC35B2, SLC35F1, SLC38A2, SLC5A3, SMS, SORT1, SPARCL1, SPATA24, SPCS1, SPCS2P4, SPOCK1, SPSB3, SRP9,
SRPX, SRSF11, SSR1, SSR4, STARD3NL, STARD7, STX17-AS1, SUCO, SULF2, SYPL1, TCEAL9, TCERG1, TFG, TIA1, TIMP1, TMA7, TMED10, TMED2, TMED9, TMEFF1, TMEM123, TMEM147, TMEM14A, TMEM14C, TMEM178A,
TMEM184B, TMEM255A, TMEM59, TMEM9B, TMSB10, TMSB15A, TMT1B, TMX1, TMX2, TOB1, TOP2B, TPT1, TRIM22, TSPAN6, TUBA1A, TUBA1B, TUBA1C, TUBA4A, TUBB2A, TUBB2B, TUBB4B, TWSG1, TXNDC5, TXNIP, UBA2,
UBA52, UBB, UBE2D4, UBE2N, UBE2NL, UBE4A, UHRF2, UNC50, UQCR10, UQCR11, USP32P2, VCAM1, VCAN, VKORC1, VLDLR, YWHAE, YWHAG, YWHAQ, YWHAZ, ZDHHC7, ZMPSTE24, ZNF512, ZNRF3, ZRANB2, ZSWIM6,
ZWINT

Set: Harman 5281404 human GSE5080 sample 3482
Study: GSE5080
